Organism: Homo sapiens
Source: ChEA3 benchmark signatures
Content: genes that go down after a single transcription factor is knocked out, knocked down or overexpressed (GEO study)

Genes (308):
HNRNPLL, FAHD2B, FDXR, BLM, INHBE, CAMP, MYO1E, STC2, FKTN, ICAM1, HNRNPD, DCAF6, ZNF876P, CTDSPL2, LUZP1, ACOX1, RNF145, LRRC74BNL, HILPDA, CEL, MED13L, DLL1, PARP14, PFKFB3, KDM5B,
ACP2, RIMKLA, NAP1L5, CEP120, PTBP2, PLA1A, TMED7, ABRACL, ADM, FGFR1OP2, KCNH6, NSUN6, RPS6KA3, ZNF394, POC1A, OAZ2, ARF3, MARK3, CMSS1, CAPN15, HAVCR2, TRIM52, PDE9A, SULT1A1, GOLGA8B,
IL18, FAAH2, INIP, PFDN2, HNRNPA3, LGMN, UGCG, GJC1, RGS16, SH2B2, CXCL16, COX19, CITED2, WNT10A, EGR3, SCIMP, TGFBR3, GJA5, SLC25A19, SNORD13, EDA2R, BZW1, TIGD2, CEP128, SLAMF7,
CAVIN1, XPNPEP3, ATP6V0E1, RPS6KA4, RNF122, SNAPIN, LINC01018, CLCC1, ZFP36, N4BP2, XIST, ALKBH4, PRMT6, CHP1, N4BP2L1, CCDC25, PDCD7, FEZ1, NCOA3, SNX25, SMU1, CCL5, TIGD7, ZNF786, YWHAB,
PM20D2, TM9SF4, SIGLEC14, AIF1, SAMSN1, FERMT2, DMC1, RGS2, TSPAN5, CHPT1, PRKRIP1, P2RY11, LSM5, PLIN5, MLLT3, RIPK2, COPS8, EXOSC3, HAUS2, NUDT6, NDUFAF6, DSCC1, TMEM101, JUND, CDH16,
UNC93B1, SDC1, CLEC4D, S100A14, SUMF2, MCMDC2, NSMCE3, IFI44, CHCHD3, UFM1, DRAM1, SNORA73B, ZNF594, IFIT2, IKBIP, BLMH, GNG8, ZNF69, NXT2, URB1, CTBS, UCN, MADD, FAM216A, ZNF383,
LSM3, POFUT1, ANKRD37, CDCA5, UBE2G1, IFNAR1, CCR10, TNRC6B, PLSCR1, PTBP3, TXNIP, VGLL4, SLX4IP, DHRS3, LRRC4C, RNMT, CEP170, TMA16, GPKOW, CHRM3, NEK2, NUDT16L2P, IVNS1ABP, STARD5, COPS2,
MYC, SLC2A1, OSTC, THBS3, EDN1, ARPP19, PLXDC2, RNF38, ABRAXAS1, NLRP8, DDIT4, RYBP, ATF5, ITPR2, FIG4, ERGIC1, TOR3A, MAPRE2, ATL1, ZNF839, ZFAND1, CDK1, SLC1A5, POFUT4, RGS1,
PDCD4, PRKCH, ARHGAP9, DTWD2, DIAPH3, TYROBP, PHKA1, USP33, ARMCX3, NDUFA10, ARHGAP44, MBD4, NDE1, KLHL29, MMS19, TICAM1, HSPA13, CABLES1, RPL41, SNORA12, TMEM17, HARS2, CORO7, RAB8B, H2AC20,
YTHDF3, HNRNPA1P33, ASNS, RBMX2, SLC16A10, TRAPPC6B, PRKCI, FOXO4, PRPSAP1, KLHDC8B, SORBS2, TNFRSF1B, DCAF11, ZNF549, TRMT10C, RHOH, TAF5L, CAMK1, H1-2, ASPM, GATM, IL10RA, VWCE, TESK1, RHBDD1,
GPR156, MIR342, NLRP3, AICDA, KCNAB2, IRAK2, NCF2, TM9SF3, GMPR2, EGR1, GSKIP, DEDD2, NIPSNAP2, HELLS, NPIPB5, ERAP2, ALPP, SP4, ZNF143, KCTD12, CSPP1, TMEM91, NUDCD2, ANKRD24, NEMP1,
RNF113A, LPAR6, UGT2B17, ZMYM5, PNPT1, ATAD2B, PLA2G2D, ZFP69B, SCD, ZNF395, PLAA, ZNF273, STOM, ST6GAL1, POLR3G, IFNA21, KCNN4, FAM168B, RNPC3, LSG1, CTSZ, CCAR2, RRAGA, EIF2AK3, CHRNA5,
PTGES3, ZDBF2, SPAST, CLLU1-AS1, PDE4A, CMKLR2, DDX51, STAT2

Experiment: STAT2 KD HUMAN GSE50588 CREEDSID GENE 2800 DOWN
